Silenced gene: KBTBD8
Species: Homo sapiens
Database: CM4AI KOLF21J CRISPRi Gene Perturbation Atlas, Harmonizome

Up-regulated genes (241):
PCDHGB3, HBM, BDKRB1, MCMBP, NPIPB8, ANKS4B, AMPD1, TANK, MAPK8IP3, MYOM3, SST, FNDC8, TOM1, ADRB3, SLC9A3, SEPTIN1, NLRP6, DDX43, LRRN4CL, HMX3, IFITM5, MPP4, BKGD, CIMIP6, ITGAD,
CCDC83, SULT1C3, NRN1, RNF208, FAM234A, INTS4, CTXN2, TSPAN32, LOC124902436, DMRTC1B, CYP2A6, C1orf105, LSMEM1, SCN7A, CRYL1, BEAN1, SLA, EPHA10, SCNN1B, CER1, C21orf140, SULT2A1, MEGF8, XYLT2, TRMT2A,
GPT, PRRG3, CUL7, ANXA10, ANXA13, DIRAS2, STAC, UTS2R, CASP3, ROPN1B, KCNF1, RHCG, NR0B1, ACER1, TDRP, PPM1N, ANGPTL7, SPINK4, THAP4, HIGD2B, NPIPA8, CCDC9B, SMTNL1, LIMK2, TRPV4,
POLR2A, TRAPPC10, G6PC3, LY6G6D, HJV, TGFBR1, PCDHA8, KHDC1L, MOBP, AKR1C8, NEU4, SLC10A6, C1QTNF2, PSG1, CASP4, MYL10, H3C14, H3-7, SPINK7, AGTR1, GFAP, CRX, GCM2, TMC2, NAPSA,
CFAP97D2, AGBL4, SSTR5, WFDC9, GNGT2, SPEM1, DMP1, TMED8, WDR64, ACADM, SLC22A11, SLC30A5, IDI2, ARFGEF2, TMEM156, ATP1A4, CD79A, ISG15, OR6B1, ZBTB37, CCDC152, TSBP1, RNF38, C7orf33, KATNAL2,
CSTL1, GOLGA6A, BSND, CACNG2, SEPTIN4, SSRP1, REN, SURF6, CALHM5, HEY1, CARTPT, RMND5A, FBXO39, IL1A, CUX2, SHKBP1, GDPD3, C3orf80, TBC1D8B, GNLY, TMEM127, LRG1, NDUFB8, NPR3, TCEAL2,
IFNE, PTGDR, SIM2, TYRP1, RFWD3, ZNF7, CPLX3, CAPN3, TMIGD1, SMLR1, CMC2, TEX53, CNTN5, ECH1, DAPP1, KHDC3L, DMTN, ASCL2, FRMPD1, ITGBL1, ADAMTSL5, NEDD1, RPE65, KIF3C, DNAJC9,
MT1B, CD3E, MOV10L1, OR2AG1, RNF112, SLX1B, OLFM4, SPACA9, APOBEC4, HMGCLL1, ZMPSTE24, GH2, GCM1, FGR, OR51A4, NOX1, CLEC6A, ASCL1, RSU1, CASQ2, CDCP2, CCDC27, CELA1, HLA-G, NXPH3,
MAP3K7CL, WASL, OR2B11, GOLGA6D, SORD, SMCO3, GIMAP4, FAM20A, THG1L, SIRT6, ALX3, PDHX, TFAP4, ALAS2, SLC2A5, SBK2, BTC, MRPS7, TMEM176A, C2orf78, GPR17, SLC12A3, MAGED4, C19orf67, CPN2,
UNC13C, ETV3L, SLC11A1, TMEM71, CALN1, FXR1, RBP4, C1QL2, BIRC3, CLIC5, BNIP2, MESP1, ECM1, GPR146, HAO2, PASD1
